Organism: Homo sapiens
Source: Enrichr library LINCS L1000 Chem Pert
Set type: genes differentially expressed after treatment with a drug or compound
Resource: https://clue.io/

Up-regulated or higher (17):
KCNH6, BAG3, NPM1, C6orf62, IGFBP1, TAX1BP1, CYP1A2, MSX1, IMPDH1, DECR2, TCF12, AURKB, NRP1, FZD9, CBLL1, NOP14-AS1, MEAK7

Down-regulated or lower (37):
ABCA4, ADAMTS2, AKR1C1, AMDHD2, AP1M2, ARPC2, ASIC2, AURKA, BBIP1, BHLHE40, C2, CARMIL1, CDC40, CHMP6, CLDN7, DDIT4, DHRS9, DPP6, EDA, GABRR2, GOLGA2, GYS1, HEMK1, HNRNPH2, JPT2,
LPGAT1, MRPL19, NIPSNAP1, NOS3, NPRL2, NRAS, RFC2, SH3BP5, SMNDC1, SOX11, TCERG1, TNIP1

Set: CPC017 HT29 6H-sb 203580-10.0
